Organism: Homo sapiens
Source: Enrichr library LINCS L1000 Chem Pert Consensus Sigs
Set type: genes differentially expressed after treatment with a drug or compound
Resource: https://maayanlab.cloud/sigcom-lincs/#/Download

Up-regulated or higher (243):
SLC6A3, FAIM, MAD2L1, CANT1, PPFIA1, SATB2, TCN1, CD180, CDC25B, KHDRBS3, BTBD3, AZGP1, SNRPD1, CDHR1, BBOX1, CD53, SH3BGRL3, DMXL2, CYTIP, MEF2A, C1S, HEY1, PLSCR3, SLC25A1, MOXD1,
FOSL2, COTL1, BMI1, TARBP1, HCLS1, ERBB4, GZMK, ACAA2, ACSL1, ENPP2, CST3, SLK, GBE1, S100A8, CCR2, TOP2A, AMDHD2, NR3C2, PTPRN2, KCTD12, CEP70, CIT, PUF60, MYOF, LTF,
MNDA, ID4, PDK1, COXFA4L2, CHL1, QPCT, CAP1, SYNM, GPER1, MDFIC, IARS2, DACH1, CX3CR1, TYMS, TOX, POSTN, COG7, HEY2, PRKAR2B, AK1, TGFBI, CTSZ, AGPS, SLC35A5, VOPP1,
PTPRA, HLA-B, TXNDC9, RBBP8, TSPAN14, TLR4, LRRC40, C2CD5, PLBD1, MLLT11, PROM1, GIMAP5, CMTM6, HMGB2, PLCB1, FBN2, ACTN4, DCK, PCNA, SS18, ARL6IP1, MELK, CDC20, TSPAN13, S100A10,
CDS2, PLPPR4, ASPH, CXCL14, ITGAM, PIR, CXCL13, GSAP, CDH2, PRKCQ, PLAAT3, EPHX1, SLC39A8, RPS4Y1, FKBP10, TPM4, ADGRF5, FAM149A, NRIP3, SUCLG2, LYZ, CD200, BHMT, CDO1, ANP32E,
AKR7A2, RNF138, KRAS, S100B, PYGB, MUC2, GSTA4, ITGA4, ATP13A2, COL2A1, SPINK4, GNG11, VCAM1, SFRP1, PLEKHA5, BHMT2, SLC4A4, HNMT, SPRY2, FGL2, F12, CAPZA2, SUMO3, EPB41L3, MYCL,
AKR1C1, PTPN18, LTBP1, TMEM14A, SNRNP25, PPP2R5E, AGTR1, DDAH1, KLHL9, MET, ZNF536, SLIT2, PFKL, TYRP1, CENPU, NAV2, TIMP3, IKZF1, METRN, ITGA6, CEBPD, ELANE, POLR2L, CA12, CSTA,
CLEC4A, CASP3, NOL3, EIF1AY, YME1L1, CREBL2, SLC47A1, CEP55, CD34, EOGT, STIMATE, LOXL2, SERPINB5, PRR7, GBP1, KLF2, SAMSN1, IDE, TMEM14B, MEF2C, CXCL9, DDX60, FGL1, GNG12, KANK1,
MYO6, LAMP5, AHR, NSMF, FANCL, PARP2, MARCKSL1, CCL19, TRAPPC8, EHD3, DPY19L1, DLD, ATP6V0E2, RCAN1, TMEM176B, ARG1, FMO2, TACSTD2, PGGHG, HLA-DQB2, ADI1, EPS8, LSM5, FBXW7, RASSF4,
C3AR1, OSBPL1A, YTHDF2, CDC42EP3, TFF3, THBS1, YWHAE, CYBB, AKR7A3, SMARCA2, MAPK1IP1L, S100A9, NQO1, GPR183, COPS7A, C1QA, RCAN2, CCP110

Down-regulated or lower (237):
RAMP1, MBOAT7, GNA15, MREG, HOXB2, COX7B, IL32, LAP3, ABHD6, MMP10, WT1, TNNT1, SLC24A3, F2RL1, GPC3, MAGEA12, TBX3, CCNB1, TUBB6, PDE8B, CPE, TMEM158, RNF167, CAV1, RUNX3,
CPVL, IL1RN, EPB42, PPOX, GSDME, RDX, RELB, ORC1, ASS1, AQP3, PQBP1, LITAF, CLGN, NUSAP1, AKAP12, TPSAB1, SERPINB9, IGF2BP3, FNBP1, RHOF, PEG3, L1CAM, EIF5A, GRB7, FGFR2,
ZNF185, TBCA, TGM2, EDNRA, TNS1, HMGCS2, CKB, DIO1, HTR2B, SLC25A3, LARP6, YIPF6, DROSHA, SERPINB4, CFD, GDF15, APOD, GATA2, TFRC, CD40, MYL4, LIMA1, ATP2A2, QRSL1, CDKN2A,
STEAP3, CRISP3, GGT1, APOB, IRS2, HBB, BEX3, CLIC3, GABARAPL2, GRK5, DBI, PTHLH, CYBA, ALAS2, SLC7A5, DLK1, NKX2-2, IFI16, GNG4, NR3C1, FABP6, CSGALNACT1, KMO, ATP6V1D, ZNF331,
RBM34, GAS1, PIP, DAZAP2, DCN, NPY1R, OSMR, CST1, CTSW, TRIB3, PBX1, KLRC3, ZNF165, BTF3, NLRP2, IL6, RNASET2, S100A7, GREB1, SCGB1A1, MICAL2, AHSP, SLC38A1, ALDH5A1, ENPP1,
CYP4B1, MYH11, PGBD5, HBD, OSR2, EIF3H, TCIM, SYT1, TSC22D1, MEIS1, CDCP1, TSPAN8, GPRC5A, ID1, CD9, BASP1, KAZN, CDC42SE1, TM4SF4, ITM2A, TIAM1, SSBP2, IQGAP2, WWC1, CAV2,
TPSB2, TENT5A, TPST2, ISG15, CADM1, PRKCH, SAMD4A, TARP, DKK1, SLC6A8, NELL2, CHST11, IL11, LYPD3, IFITM1, USP7, TMED3, SERPINB3, CPA3, ZNF266, ZNF721, HSPA8, UXT, INHBE, MFAP4,
GABRE, KRT13, DKK2, CTH, FBXL12, RAB11FIP1, ARNT2, ITPR1, SERHL2, CAPG, HOMER1, SLC19A2, GSTM3, CST4, PKP1, CYCS, MAGEA3, MMP7, AFF1, CHGB, ADGRG2, PTN, PDE10A, PRPF4, TNFAIP2,
PHLDA1, SLC35G2, UQCRC2, RPL14, LTBP2, EIF3G, CLU, CAPN6, CTNNBL1, ABCC5, ANXA3, KRT23, EIF3L, SLC22A4, ATF4, MAGED2, SPRR3, ARG2, POLG2, WASHC4, MKNK2, OGN, ZNF652, ACSF2, GCH1,
BEX4, RAB21, KRT17, CALB1, TIMM9, BPGM, ALCAM, SETD5, MME, MAGEA6, MSLN, SERPINI1

Gene set: Naphazoline
